Set: BRD-K32124229
Species: Homo sapiens
Database: Harmonizome dataset LINCS L1000 CMAP Chemical Perturbation Consensus Signatures
Set type: small molecule perturbation
Association: gene-small molecule associations by differential expression of gene following small molecule perturbation
Measurement: gene expression by L1000 assay

Increased expression (167):
GTF3C3, SPP1, MSRA, CTSK, CNPY2, ZNF516, PTER, RAB38, SLC13A3, RTCA, SLC16A4, GJA4, WEE1, DCTN6, FMOD, ASXL2, CRYZ, SMO, CA8, CLIP1, NIT2, NAE1, AMFR, GALNT12, CHRDL1,
F13A1, FOLR2, GTF2A2, SFRP1, FMO1, DGUOK, ALOX15, EEF1E1, STRA6, MRPS30, LRP2, ALX1, HLA-DRB1, SPATS2L, HDDC2, NDUFS4, PHYH, RBM19, METTL9, ECHDC3, MPC2, MSANTD2, CTAGE9, PTPRN2, HLA-DMB,
WIPF1, LAMTOR5, TMEM258, OSBPL1A, TMEM243, SEPHS1, THNSL2, RBBP8, CD53, PFDN4, RPL35A, PSMD11, PLTP, ACP5, SLC22A5, SLC27A2, CUBN, SERPINB3, PSMD14, CPEB1, ATP1B1, ANKRD17, CHD7, CHAD, MYLIP,
MAIP1, SATB2, SAXO6, TPRKB, MITF, AGK, TCF12, PRKRA, MSH2, LINC00472, ADGRA3, HOXB2, SEPTIN11, FGFR1, BAG2, CAPN3, ENPEP, MUC5AC, HERC2, SH3GLB1, EPCAM, SETBP1, COPS2, HMGA2, UGP2,
CTNNA1, TCERG1, CH25H, MS4A4A, ATRX, CSTB, CCL18, SASH1, RPL10A, TRMT11, UCHL5, BCCIP, REV3L, CRYL1, BEX4, RPL11, TGFA, CD40, ASCC1, PDZD8, KANK2, MIA, HLA-DOB, GRB10, SF3B1,
FHL2, LRBA, HOXA11, FAM149A, BCL2L2, TGIF1, PSMB5, SHANK2, ADNP, GHITM, SETDB1, SMAGP, PCLAF, SALL2, SORD, DARS1, PRDM10, SLCO2A1, ACOT13, RAB9A, STOML2, MLLT10, DHX35, MARCHF5, ADAM28,
GSTO1, HLA-DPA1, TXN, PROM1, PLXDC1, HTR2B, VRK2, TJP1, ZNF835, NEIL1, IFT81, DCLRE1C, ARHGEF6, NUP205, UPF3A, PNMA8A, HLA-DQA1

Decreased expression (219):
ZDHHC8BP PPP2R5B CHRND ZNF79 KLHL1 PRKACA REEP1 CLPB SEC14L4 CELSR3 INTS7 H2AP CNPY3 PTPN21 GATA4 PRM1 SUSD4 SHH COLQ ASPHD1 IRF7 INSL3 FGFR4 MKKS DCAF15
SGF29 IZUMO4 FZR1 EXT1 ADGRB2 DNMT3L BORCS6 ASGR1 PLEKHO1 LRRN3 MROH7 APOA1 PIN1 MCAT CHAC1 UTF1 NAPA SLC9A2 PRMT2IP TLR5 FBXL18 CNGB1 FRMPD1 SRPK3 SAC3D1
MRPL2 MGST2 B3GALT2 XAB2 GPR176 MAP3K11 MTTP C4BPB TRAPPC8 ZP2 IER2 RSPH6A MMP10 XAF1 CNTN1 ASCC3 SMARCD2 PSORS1C1 CYP3A7 FXYD7 CCDC47 MAPK8IP2 CACNA2D1 TEAD4 LIN37
OCM2 AGFG2 GALNT8 CDADC1 EGR1 CERT1 OR2J2 C6 BRDT UBQLN3 IRF3 TMOD1 ANAPC2 NACAD ASS1 PNPLA6 BRINP3 SGSM3 FKBP1A KPNA2 CDH13 KLHDC8A AFP C1orf105 MACO1
SYNGR4 APOC3 ASGR2 CCR3 PFDN6 SURF2 CD7 TES EPB42 SPI1 BTF3P11 CA5BP1 NOVA2 NOP56 FABP1 BSG ZFR2 STK10 CA10 NUDT15 AGXT YJU2B COL19A1 KPTN WASL
TEX14 RASSF1 TRIM3 OPRM1 HSDL2 OTUD7B APOBEC2 ERP29 SLC4A3 LMBR1L ELOVL4 TMEM184C ARHGAP28 PCDHGC3 PWWP3A CCL27 PWAR5 PRAMEF11 ROGDI GATA6 ONECUT2 HCRTR2 CNTNAP2 KCNK2 SSBP3
MAZ CNNM3 DDRGK1 CD44 LAMB4 NDRG1 GPM6A GCDH XRCC6 HCFC2 L1TD1 EDIL3 PPFIBP1 PDE5A ATP1A3 AAMDC FKBP8 TMEM259 CACNG4 CBS CACNG1 AP5Z1 GPC5 MPPED2 KLHDC3
ARHGAP33 TNP1 PIPOX SMG7-AS1 A1CF VNN2 CNOT3 CHGA PMCHL1 TPRA1 PON1 FBXO24 INPP5K AADAC HOXB13 ACTL7B TIMM44 DGKZ HK3 PRPF4 RGS3 ZBTB7C CAMSAP2 PRAMEF10 NR5A1
SOX30 TUFT1 CDC25B ACHE C1QTNF1 FGF12 MAP3K3 R3HDM4 PCBP3 PAFAH2 VPS37B BST2 BRAP EPHA5 MAPK8IP1 GNMT USP5 CCDC70 CRYGA
